Organism: Homo sapiens
Source: Enrichr library LINCS L1000 Chem Pert
Set type: genes differentially expressed after treatment with a drug or compound
Resource: https://clue.io/

Up-regulated or higher (14):
AKT1, CDKN2D, CLCN7, GAR1, GUF1, MTMR7, PLXDC1, PLXNA1, PODXL, RFPL2, SLC22A1, SLC30A10, SLC3A2, SSTR3

Down-regulated or lower (5):
CHD3, DOCK6, FKBP4, IL16, PDX1

Gene list: CPC012 VCAP 24H-BRD-K05114711-10.0
